CRCGN008_HEPG2_24H:K08
Homo sapiens, Harmonizome dataset Carcinogenome Chemical Perturbation Carcinogenicity Signatures

vorinostat 10.01 um perturbation at 24 h in HEPG2 (Carcinogenome)

Set type: small molecule perturbation
Association: gene-small molecule perturbation associations by differential expression of gene following small molecule perturbation
Measurement: gene expression by L1000 assay

Increased expression (1000):
LGMN, CDPF1, TAC4, TBC1D10C, ZFP36, MCOLN1, ZDHHC6, DNM1, ALDOC, H2BC21, FOXO4, PLA2G15, CARMIL1, POLD4, H2BC12, ST3GAL5, LSR, BPHL, DFFA, PIK3R4, ALAS1, HMG20B, NIT1, PTPN1, STX1A,
UBE2L6, ABCF3, PPP1R13B, AMDHD2, FCHO1, CCND3, MLLT11, STIMATE, GNAI2, TMEM50A, ARFIP2, CORO1A, STXBP1, CEBPZ, EGR1, TIMP2, HSPA1A, TMCO1, RPS6KA1, RMC1, TERF2IP, ATG2A, MALT1, INPP4B, CCNA1,
STUB1, GET1, BNIP3L, CAB39, PEX11A, KDM3A, NUDT9, SLC25A4, KCTD5, PPARD, PIK3R3, CNPY4, WDR47, SLC25A44, ADRB2, SCYL3, STAT3, GOLGA7, RFNG, CASP9, TNFSF9, EPN2, SPEG, IGFBP3, GTF2A2,
SKIC2, LRPAP1, SETD3, MAST3, DZANK1, H2AC6, DYNC2I1, RAB21, ZNF205, CGRRF1, CBR1, TIPARP, DUSP6, HMOX1, RNF167, TCEA2, CLEC16A, STAT1, LRP10, YPEL5, GABARAPL2, MBOAT7, GPR137B, THEMIS2, HAT1,
TRAFD1, GRN, ARHGEF18, SMARCD3, SETD1A, NOSIP, NME5, GNA11, FRS2, SMIM44, GM2A, TLE6, FOS, GPR162, H1-2, H2BC4, SAP130, ATP6V1D, INTS5, ID2, RBBP5, UNC93B1, SLC8B1, GCDH, PLCH2,
CCDC28A, H2BC9, PBXIP1, ATP6V1H, LYN, SMARCD2, SDK2, RUBCN, PDE6D, RPS6KB2, ASB6, WDTC1, ANO10, PWWP3A, CALM3, MNAT1, LSM1, CMTR1, INTS3, ZNF646, NPDC1, APBB1, TEAD3, CLPTM1, RTN2,
VAMP7, DOHH, ZBTB48, FGD6, KIF5C, OSTM1, NR1H2, FBXL12, ZFTRAF1, DNAJB1, SEMA6C, TRIM45, ATP6V0C, ABCA7, L2HGDH, H2BC5, WIPF2, AARS1, ATP6V1E1, ADGRL1, SCPEP1, PRUNE1, PICK1, BIN3, CLSTN3,
HPS5, TESK1, LPAR2, ROGDI, ATP6V0D1, NPL, USP6NL, PAIP2B, PIAS3, ADIPOR1, SEPHS2, NUCB2, RB1CC1, DYRK3, TRAPPC6A, GRWD1, SAFB2, TBX2, FAM117A, SPSB3, HINFP, IFI6, ISYNA1, CYP17A1, KCTD17,
RHOT2, MKNK1, RND1, SHARPIN, AP5Z1, AAMDC, SIGIRR, ZNF696, TYW2, ABCC5, LMAN2L, PLPPR2, AHDC1, DMPK, CDK20, SIN3B, HPCAL4, DHDDS, TOP6BL, EFNA3, NFKBIE, PLK3, GADD45B, TRPS1, IER2,
SOX15, TUFT1, IQCC, ACTR6, USP20, SQSTM1, ATP10D, BORCS6, ZCCHC14, TSPYL2, AKAP8L, GMCL1, COG2, CYB5R1, CHMP1A, KIAA0319, KCTD13, PSMD2, MTOR, TRIM62, GOLGB1, KHDC1L, ARL3, ATP6V0B, RIC8A,
TEX2, MTCH1, TARS2, ZFC3H1, COG4, NME7, DHX16, RAB29, NFKBIL1, UBE2W, NEK11, PRR13, WDR19, CSPP1, ICAM5, CYP11B2, KIF17, GIN1, GNS, CREG1, CYP21A2, CAP1, RPA3, TRAPPC14, NFS1,
SIRT7, CLBA1, CATSPERH, UNC13A, VPS11, ITGA7, TNFRSF13B, DNAJB2, ANKS1A, ABHD8, MARCHF2, WHR1, MYO9A, EMX2, ACOT7, SYP, NECAP2, TRADD, BBS4, FAM131A, INTS8, COLQ, NFIA, DDX10, FKBPL,
UBN1, CYTH1, RAB11FIP1, KIAA1614, KATNIP, SBDS, SHC1, MSH5, H2AC7, MPPED2, RASSF7, GAL3ST4, WDR7, GET3, GCC2, DCAF6, ORMDL2, DNAH7, CTDP1, PAOX, GIPC1, NPHS1, PIP5K1C, RUSC2, KLHL26,
CYCS, SIRPA, VPS35, KHDC4, SLC35A3, UEVLD, PHKG2, MAP3K3, UPF2, AP3M2, PAFAH1B3, FOXO3, PIH1D1, AASS, AP1B1, IFT38, CSNK1G1, ORC4, ATG4B, MTMR14, IFT81, TPMT, CSRNP2, TSEN34, TP53BP1,
GSDMB, MAPRE3, SPI1, UNC45A, DOK7, TEX14, FIG4, STXBP2, TTC1, POLG2, CATSPER2, GBA1, CDK7, PRPF18, ANKHD1, HSPA1B, OBP2B, TAF1C, ELAVL3, H2AC25, ERC1, CACNA2D2, ACP5, ARMC1, RNF13,
GCA, DCUN1D4, VAC14, ROM1, SDF2, CDK2AP2, MSRB1, GPHRA, SLC17A7, SLC22A17, CCL3L3, BAD, GRINA, APP, HPSE, CDKN2D, MBD1, ATP6V1C1, ASH2L, SNAP29, CTR9, ZNF212, ZNF7, PI4K2A, GPER1,
TMEM40, DHX29, ANKZF1, BMPR2, TUBG2, SLC9A1, SNAPC2, UBTD1, RGPD1, TTC33, UAP1L1, MFSD1, EDC4, SPTLC2, SMPD1, DNTTIP2, CCDC92, MXI1, NEU2, ARF3, CALCOCO2, ZDHHC13, MICA, SCGB1D1, MMUT,
PSMD9, OTUD3, FERRY3, GPN3, SPEF1, PEX3, DTX2, BCL7B, RGS10, UBXN2B, AMN, PAFAH2, CBY1, MEGF6, SLC46A3, CDK11A, UFD1, NXPH4, UBE3C, ADGRD2, ZKSCAN5, PCMT1, WDR44, MAP2K1, TBXA2R,
ZNF324, UNC119, CITED2, KDM5A, TMEM127, APBB3, LDHC, SPIB, CORO7-PAM16, SYF2, STX7, TMEM59L, BAMBI, GLO1, TCF15, SLC35A1, RCE1, HUNK, ZMIZ2, CPT2, TJP3, FBXO3, FUZ, IRF8, TEFM,
IQGAP1, DPF1, SPCS1, SYT12, RIDA, RER1, IRF3, SYNE2, AAGAB, RASA4, RASL12, CNNM4, FAM53C, CD81, TUBB4A, TNFSF12, TSNAX, SNIP1, NRGN, MAP3K14, HSD17B10, TPM2, IFT27, GLYR1, MAPK8IP2,
BRMS1L, NBEA, WIPI2, VPS4A, ATOSB, PITPNM1, ZSCAN26, RSU1, TMUB2, PRKCZ, ARVCF, TUT1, GALNS, RBM6, FUCA1, ZNF14, NTAN1, PDCD1, FANCE, PALM, LSM14B, HLA-DRA, PDCD6, TDRD7, ABHD6,
LIN37, PLXDC2, PTP4A3, DAPK3, NCOA3, DNAJA3, CAND2, MYLIP, PLCB3, PHF1, TUSC2, ZNF34, CCN5, HABP4, CHERP, H2AC4, SLC52A2, BCAS4, RNF25, ICE1, SAA2, KIAA0930, HAO2, YIPF1, USB1,
TMEM231, CPM, CLCN7, TESK2, WDR26, ARHGAP8, DHX40, IZUMO4, ZNF701, CALCOCO1, MAP3K7CL, GABRD, SUPV3L1, CYP46A1, TRMT1L, RASGRP2, GINS4, TRIP6, KIAA0513, TWF2, PPP2R5B, PANK4, MYO5A, MRPS10, MRNIP,
AGBL2, PIERCE1, EBNA1BP2, MICB, PFKM, GNG7, LOC122526780, LMBR1L, BICRA, H2AC19, DRC9, IER5, OSTF1, TTLL3, HECTD3, EML1, CYB561, IQCE, CNTN1, SGSM3, NCALD, HS3ST2, DNMT3A, NCAPD2, VAMP4,
ANKRD12, GGA1, CLDN10, PPY, GFOD1, ZBBX, LY6H, HIBCH, PXMP4, SDHB, CORO1C, TPST2, GDPD5, SLC2A5, YJU2B, RPS6KC1, PARG, H2AC11, NLGN3, OCEL1, TPPP, PIGQ, IFT88, ZMYM1, FBXO2,
MAP1LC3B, TRIM23, ZNF23, UBE4A, FASTKD5, NDUFV1, PRKAG2, UCN, IDUA, ARHGEF3, NCAN, GTF2F1, GSTA3, RNF5, PLA2G7, EPPK1, ARL8B, ARPIN-AP3S2, ARHGAP25, TBC1D31, ZNF224, ZNF500, PHC1, CUBN, CCDC71,
NRBF2, ABHD4, FBXW7, DHX58, CDK10, TSPOAP1, TRPM8, CYTH3, MDFI, CATSPERB, TM7SF2, NGB, ZNF277, RPRM, ACTR5, DRC11, PPP1R16B, IFT46, ZDHHC11B, HESX1, ELL, ULBP2, WFS1, COL21A1, LDHB,
BBS10, PEX11B, CTBP2, ZBP1, RAB36, METTL2A, DNAJB5, MEAK7, OSR2, ATG12, SH2D3A, ALKBH4, TMEM41B, PPFIA3, FABP3, STK38, BBOX1, OSBPL11, MON1B, PPP1R10, PPIP5K1, NOTCH2NLB, CALM1, GPATCH3, SAXO6,
PAFAH1B2, SF3B4, ARMCX4, ALX3, CRX, IL33, SLC12A9, ARMCX5-GPRASP2, MYL10, PRR14, TNFRSF14, RNMT, HLA-E, GDAP2, SH2B1, RIPK1, SHOC2, IFT70A, TAF13, HECA, ADRA2B, NAT8, SRD5A2, IRF7, CELF3,
PCSK1N, RNF40, CACTIN, GPAA1, TOM1, SIPA1, ZNF444, DCTN3, CCL4, VIM, ATP6V0A1, TNFSF10, GDE1, ZKSCAN4, TNRC6B, KANK3, NOTCH1, PSIP1, UBAP1, TUBA4A, GPATCH2L, MAPK3, GABARAPL1, OPTN, PI4KA,
KCNJ4, FAM110D, PCDH1, ZNF197, RASA4B, SPAG8, GNB5, ACTR3B, SUMO1, EFHC1, SENP2, CHMP5, MAPK8IP3, IFT140, GSTT2B, ARID5A, RAP1B, TSNAXIP1, WHRN, TDRKH, ACOT8, OBP2A, ZNF768, TMEM184B, CEP131,
RRS1, DNAI4, MAP1S, NHERF1, ANAPC2, PRRC2A, CYP2A13, CBX7, NAB2, RNF114, TFRC, LILRB4, PLEKHM2, LTA4H, TUFM, SSR3, PLEKHG3, CRYM, EHD1, ARSA, LCMT1, PSKH1, LDB2, CARD14, PMP22,
TBPL1, ST8SIA4, HERC6, CAMK2G, AICDA, GNL1, ZSCAN16, ACAD10, PMM1, HAND2, VPS9D1, NUP93, SMIM29, TDRD12, SAP30L, ASAP3, EPHA3, USP15, TSC22D4, CACNB3, ARAP1, WDR37, ABI1, PRKCD, BUD31,
CEP162, MAP9, PHYHIP, CFB, CFAP45, ALDH7A1, COG7, C2CD3, KLHL36, TMEM121, PSMD13, PMS2, COQ8A, RECQL4, ZER1, COPE, LDHD, TMEM35A, CLCN1, ACBD4, ADAMTSL3, FUT7, IL11RA, IPPK, ZNG1A,
POLR1A, PROCR, UBXN1, RPL8, AKTIP, MIOS, IFT57, HDAC3, FURIN, IL18BP, UBE2Q1, RAB5IF, SSTR3, SLC22A6, SLC27A6, ADGRF1, MED15, ERCC6, IL10RA, SLC31A1, PLEKHO2, ZC3H15, ZSWIM8, SNN, UBA52,
SLITRK2, RARRES1, SLC22A2, ATP2C2, MYCBP, EZR, FBRS, PRKAR2B, ATP13A2, MARK4, SMTN, ATP1B2, ZNF260, BBC3, ITM2C, FAM13B, SLC6A7, CMC2, ZNF573, MKLN1, TBP, MLF2, NLRP2B, CIRSR, PFKFB3,
HDAC7, ZNF654, PIAS1, SACK1E, SDHA, KAT6A, PGGHG, TKTL1, TBX4, CBX4, SAP25, NLK, IGFALS, EBI3, PINK1, WASHC5, RTN3, CHST8, DNAI7, ODR4, DHX57, LEMD3, NSMF, DNASE2, BBS9,
CEP76, IST1, FLNC, TCAP, TOMM40, ATOX1, SPAG9, ELOB, ZKSCAN7, POLL, FBXO21, QRICH1, KLHDC10, SIX1, UBE2V2, COTL1, CYP11B1, IRF9, ZNF35, NDUFB3, LTB4R, LOC124900388, MYT1, JPH2, SPATA7,
CD180, FBXL6, TAX1BP1, CIB1, FBXO46, SUGP1, RALGAPB, MACO1, RIOK3, TSPAN9, MVP, CDK9, CPTP, RSF1, OGA, LOC107986346, DNAH6, TCN2, PNPLA2, DOC2A, MRM2, ILRUN, DNALI1, KIAA0040, MPHOSPH8,
HSD17B14, CACNA1H, HIF1AN, BECN1, CD9, LIG4, CPLX3, BRF2, ZNF446, SLC24A3, TSC2, COX7A2L, SLC2A11, ZFYVE26, UCP2, CABP1, ESS2, KLF2, TIGAR, KATNB1, RGN, GZMM, AGER, ELAPOR1, GCAT

Decreased expression (784):
PLOD3, SLC5A6, HMGA2, RPIA, PGM1, ADI1, FOSL1, MYC, KEAP1, PSMG1, SPAG7, PCBD1, NFKBIA, ETFB, TRIB3, CCDC86, PLK1, SLC25A13, RRAGA, LSM6, CNDP2, CRYZ, DSG2, PCCB, CDK4,
SACM1L, FHL2, CCNB2, DCTD, B4GAT1, SUV39H1, GLOD4, TIMM9, DECR1, SCCPDH, FBXO7, IGF2BP2, CDKN1B, PROS1, SLC35F2, CCNA2, FIS1, DHRS7, CD320, PLEKHJ1, ECH1, DPH2, UBE2C, MAPK13, PPP2R3C,
NNT, MRPS16, TCTN1, TSPAN4, CDK1, BDH1, ERO1A, ICAM3, ITGB5, LPGAT1, ENOPH1, TNFRSF21, TLCD3A, LRRC41, SPAG4, SQOR, TMEM97, TSPAN6, PSMB10, NUP85, TGFBR2, MRPL12, PCK2, CASP7, ZW10,
GTPBP8, FAIM, TMEM109, PYCR1, SOAT2, APOA2, SYPL1, ACOT2, CCNB1, SENP6, ANXA7, ASGR2, NR2F6, POLR2I, ITIH2, HEBP1, MGST2, PHF2, ASPSCR1, PGAM4, AHSG, DDX3Y, CDC20, USP22, PAICS,
TM9SF3, NETO2, IGFBP1, MYLK, NID2, ERBB3, IL4R, NGRN, NUP88, IFRD2, NT5DC2, ISOC1, ALDH18A1, APOB, PUF60, TXNDC5, ANP32B, PSAT1, NRIP1, TP53I3, TATDN2, NFE2L2, SYNGAP1, SCRN1, MRPS7,
GNPDA1, HADH, FABP5, ZNF274, SUMO4, CTSL, ACOD1, AMBP, MTA1, PPARG, CCDC59, HEATR1, FXN, TOR1A, APOH, RIOX2, MORC4, PMF1-BGLAP, G6PC3, APOA1, HOXB9, FOXE1, IGFBP4, LYRM1, SPRY2,
PON2, BNIP3, AURKB, CHEK1, PDIA5, IBTK, LOC124907782, RAP1GAP, TARBP1, CPNE2, TEAD4, UBE2E3, FGFR4, MAPK1IP1L, TPM1, HSPD1, ERBB2, SRMS, RFX7, TFDP1, SORD, AVEN, CD99, CTDNEP1, CNPY2,
POLE2, SLC2A1, MZT2A, VIL1, EXOSC8, SMAD3, RBM7, PHKA1, PACSIN3, CDK6, NSD2, KCNK12, SHMT2, GSTO1, ASB9, TPGS2, DCK, HNRNPA2B1, TLE1, CHURC1-FNTB, CEBPG, FOXM1, MZT2B, RCN1, SREK1,
CCND1, MBNL3, GATA4, CHPT1, ITFG1, MEX3C, FAT1, SPTAN1, MRPL23, TSHR, TCERG1, TF, RBX1, SIAH2, MRPL58, BUB1B, UTP20, CMAS, FAM216A, MXRA8, CCNJ, HACD1, ZMIZ1, HMGB2, MTR,
NCK2, CTPS1, ADORA2B, C5, USP11, ZBED1, ZBTB38, HJURP, NDUFB2, A1CF, MANEA, PTS, S100A13, HMGCS1, SPATA20, SINHCAF, VDAC1, MRPL3, SSUH2, SLC1A4, MBNL1, SERPIND1, ALCAM, EMP3, HSD17B11,
TXNDC15, TIMM13, ALDH3A1, SRC, LAMC1, PYGL, NLRX1, HERPUD1, SEC23A, NANOS3, IARS1, MBIP, ANXA6, ITGAE, UGT8, GFPT1, PFAS, GNG5, MAD2L1, GNG4, GTPBP6, ICAM2, UBE2E1, GAS2, GALE,
USP13, SLC20A1, SERPINA1, ARHGEF2, COL9A2, REEP5, MRPS2, TMED5, TOP2A, AGMAT, PRDX4, ARL6IP4, OTUD4, HHEX, NSMAF, ASGR1, SNX17, ATIC, TTC19, CAMK2N1, STAMBP, OXA1L, APLNR, FOXA2, CLDN1,
RAN, TCEAL4, TMED1, NENF, CST3, CAPNS1, ACLY, STEAP1, ABCE1, SERPINC1, IGSF1, HNRNPA3, IDE, XIAP, CZIB, MRPL19, ARL2BP, KIF15, PIGP, EPS8L3, GTF2IRD1, SLC1A5, OGFOD3, PPIC, MPDU1,
ACOT9, PDLIM1, KANK1, SPIN2B, SERPINA7, PARP2, TRAF1, NFKB1, FBXO5, GBE1, KYAT3, SRSF4, LSM7, FST, NUP54, PPIH, TMPO, LRIG3, RBP4, SETMAR, TSEN2, IRAK1, CTSE, NEIL3, SEPTIN8,
IPO5, BACE1, AIMP1, SNRPA, SELENOP, MAP3K4, SLC17A9, COMMD10, RBM15B, DUS1L, NCAPH, DEAF1, AURKA, MCM3, SORBS3, VAV3, APOBEC3A_B, SELENOF, URB2, DLGAP5, PPCS, NCSTN, CASD1, ENOSF1, HDAC2,
GPHN, LGR5, HMGCR, TPX2, COL18A1, NDUFAF4, SMCO4, CHD1L, CCT7, ABL1, AIMP2, PFDN2, APOC3, GNAS, KRCC1, PFKL, ORM2, UBXN8, PPIF, SERPINH1, SEC13, CDK5R1, PNO1, QPRT, ZFY,
KIF11, RNF43, SMARCAL1, TNPO1, STAG2, ROCK2, SMN2, P3H1, INPP1, HIF1A, RANGRF, UCK2, NDUFB4, PRMT1, CMPK1, RBFA, TIMCC, MATN3, TRMT11, BATF3, GLRX, BMP4, CD1D, SMAGP, MVB12B,
ALDH5A1, CKAP4, ZHX2, F5, RBMX, ACSS3, MTARC1, S100A9, CTPS2, PPM1H, GPR35, ZMYND11, ANAPC1, RNF144A, GABPB1, SOX4, MYO19, ENTPD6, TG, SMARCE1, CCT3, MRPL42, UFC1, DAZAP1, SP3,
NEK3, SNRNP40, LAMB1, P4HA2, CTDSP1, HMGB1, IGFBP2, GNAQ, MRPL24, DERA, ZZZ3, GPR15, EBF2, PLK4, LYZ, PTER, ITPRID2, SSRP1, MGMT, PEF1, CERS2, SNX5, RPL10L, SMARCB1, KRT8,
HSPB1, ELOVL1, PTPN9, ZNF32, MINDY1, SSH1, CASP3, NIPSNAP1, TIPIN, TMEM39A, SLC43A1, YWHAH, CAPN15, TIMM10, PPIP5K2, SMYD2, HGD, HNRNPD, MMD, WDR12, NUP37, RPH3AL, ASCC3, MAPK6, ADSS2,
COA3, POLR3E, BIRC5, NID1, EIF2B4, SPC25, POLR3D, FBN1, CKS2, PTPN3, DICER1, QTRT1, HNRNPDL, EML4, CTNNA3, POLA1, TBCB, PSMC6, ZFX, TIMELESS, DMAC2L, UFL1, BAZ1A, KHNYN, F8A2,
PSMD10, AGA, VRK2, TNFRSF4, PBK, PLAGL2, CNIH1, USP3, KIF4A, KRT19, SRPX, ANKLE2, GTSE1, SLC35G2, DUT, MAP4K5, EEF1AKMT3, CCNH, ANKRD44, OXCT1, CD1E, VGLL4, XPNPEP1, STAT6, TUBGCP3,
CERK, ATF4, WEE1, S100A4, SLCO1B3, COL15A1, DNPH1, NR1D2, AGPAT5, STAT5A, MACROH2A2, SLC7A1, PPRC1, NLE1, MAK16, IFNGR2, GTF2H5, RPP38, ZFAND5, ETS2, CCDC91, RAD23B, APIP, PSMC3, COL6A2,
TTR, SKA1, SLC2A8, TRIB1, LRP12, CD1B, COL4A2, CLPX, SMC4, KCTD15, ASPM, SYNCRIP, NOP14, TRIP13, POLE, MED12, S100B, CYP1A2, CLN6, QDPR, CPB2, MBL2, GPX2, PDLIM2, USP12,
ZWINT, DBF4, DTYMK, ELL2, PUS1, ASXL1, XPOT, GCHFR, TIMM17B, PROX1, ECPAS, EPB41L4B, TNS3, KDELR2, CNPY3, ZCCHC8, LOC102724594, SLC25A38, SLC7A11, SH2D1A, AASDHPPT, RXRG, GPC3, CPQ, VARS1,
OIP5, TAGLN, HNRNPM, STAT5B, SARS2, EWSR1, LAP3, PSMA3, MTHFD1, IHH, ELAVL2, HMMR, PECR, ARSL, FBXW4, GPA33, HBQ1, TTF2, MEPCE, FBF1, DUSP9, SECISBP2, PRC1, NPC1L1, EREG,
MLST8, TJP2, PAPPA, TMEM258, PROSER1, EIF3J, GPRC5C, BANF1, METTL1, ANK1, S100A6, POLA2, MFHAS1, EMC9, COMT, VWF, UBA2, AOC1, RAP2C, STK25, MAP1B, OGT, CD58, PIMREG, CDK2AP1,
THOC1, ITIH3, UBQLN2, SMARCA4, DLK1, PPP4R3A, PRPSAP1, CCKBR, NUBP2, PGAP4, MEP1A, EPCAM, ATRAID, RBM10, ATP5ME, MTMR2, CDX1, JMJD6, LPL, DEPDC1, NAAA, SLC2A2, CASC3, ACSL6, PHC2,
CAMKK2, PIP4K2B, ABCG5, CCL15, CCDC90B, NME1, SPTA1, MAPKAPK5, SLC43A3, LAD1, ALG5, STOML2, OLFML3, TNN, SEPTIN9, SPTBN1, GALNT15, AK6, LSM3, FABP1, SLC27A2, SLC2A10, DKK1, TBC1D5, ASPHD1,
TACR1, PFN1, CER1, SIGMAR1, SCUBE2, PPP3CC, FLOT2, URM1, FGA, CTSG, MRPL15, GPN1, PRRG1, COL6A3, HIPK3, ARHGDIB, MTG1, RAI14, PLEK2, PRDM1, PDCD5, LAS1L, AKR1D1, PCYT2, ATXN10,
DNAJC15, BIRC2, ARPC3, LMNB1, BATF, TMED3, CYP7A1, SIAH1, CENPA, SELL, TP53, CENPX, RHOBTB3, IL6ST, PHGDH, VPREB1, RRP12, SRSF7, PEG3, PATZ1, ATF5, TSKU, SLC7A5, TRIOBP, SCAF8,
SLC39A4, GART, DNAJC5, SNRPN, RTCA, ATP5MC1, ASXL2, P3H3, UGDH
